Gene set: 620 7033 4251
Species: Homo sapiens
Database: Enrichr library LINCS L1000 Chem Pert Consensus Sigs
Set type: genes differentially expressed after treatment with a drug or compound
Resource: https://maayanlab.cloud/sigcom-lincs/#/Download

Up-regulated or higher (244):
USP7, PODXL, CADPS2, MYH11, LAMA3, GPC3, POLE2, PEG10, TAGLN, PLK1, ROBO1, CDK9, IKBKE, SPOCK1, SULT2A1, DHRS11, PTGER4, NID1, SOX11, MEP1A, CDC20, SPARCL1, TTR, PRPH, MTTP,
CIAPIN1, CD44, ASPN, AGPAT5, TIMM9, CST1, RGS1, CFD, REG3A, PCDH9, GAL, SGCE, ALDH1A2, TUBB6, CHGA, RSL1D1, CRABP1, NME3, DST, CHPT1, SERPINB5, OLFM1, SELENOP, LMO3, PROM1,
POLR3G, CAVIN3, C1QTNF3, RNF128, FABP1, ANGPT2, HOXC6, RPS26, ENPP1, PFKL, JMJD6, GRIA2, MUC2, SELE, PMEL, HIRA, MIA, PNISR, FRZB, METTL22, DSG1, EPHA3, KIF14, CRISP3, TAC1,
DIO2, MCOLN1, ZC3H13, LEF1, RARRES1, ITGA8, TGFB1I1, ARHGEF40, NFKB2, EDN3, UBE2S, RGS5, SRPX2, NAALAD2, ASPH, TH, PLSCR4, LSM5, NAALADL1, SYBU, TNC, NDN, MMP9, CHMP6, MSL1,
CCL21, ISL1, ATP1B3, SERPINB1, ODAM, TUBGCP3, COCH, RRAGD, DUSP1, PDLIM3, HGF, LRIG1, CDH1, KCNK12, E2F2, CRY1, MFAP2, ACTG2, LGALS4, GNAS, SI, SCGB2A2, IRS2, EDNRB, RGS4,
TCL1A, TMEM100, SPRY2, FABP5, AEBP1, SFRP1, PRPF19, SRPX, EEF1A2, COG7, STUB1, RET, DSG3, CHEK2, SPINK2, ADH1B, MAB21L2, LAMC3, APOLD1, CPVL, PLN, ADGRL4, DBH, PRSS3, NPTX2,
OGN, RBP1, PIGP, SYT1, ZNF750, HSPA5, APOC3, ARL6IP1, JAM3, PDIA3, MSX1, APOB, RAD23B, PTBP2, CADM1, TM4SF1, SSBP1, APOA2, STARD13, NPY1R, ALDOB, HEPH, PALLD, VPREB3, BMP7,
LSM8, CFDP1, APOA1, DPEP1, NRXN1, APOA4, IGFBP2, KHDRBS3, GTF2H4, SLIT2, MAFB, PRDX2, JADE2, ENPEP, PNMA8A, U2AF1, DLK1, LIPG, INSM1, CH25H, GPR20, CNN1, RTN1, KIF5C, SEC23A,
EDNRA, CDH19, COL6A2, SERPINI1, RAPGEF5, APOE, USP13, SPTSSA, C7, TBX3, ABCB1, MMP11, COL10A1, DPM2, MEX3C, CLDN7, TOMM20, CARHSP1, NTRK2, FGFBP1, SOBP, CXCL14, AFP, TNNC1, FCER2,
RASGRP2, CLDN3, VTN, AREG, LGR5, PDE2A, VPREB1, AMDHD2, GALNT3, CRABP2, CR2, SUGCT, DPYSL2, PLAT, CAPN6, TPBG, MGP, MFAP4, ZNF83

Down-regulated or lower (242):
SLC15A2, KAZN, CIAO3, DOK5, CD38, RBCK1, RAB3B, PLBD1, OPTN, TARP, MAMLD1, ANXA4, EPS8L2, GMPR, IDH3B, FKBP1A, PANK2, CASP10, TBC1D9, CCL5, IDO1, QPCT, LAP3, AMPD3, BDNF,
WWC1, STAT4, SPON1, CITED2, DHDDS, RPS4Y1, RRAS2, DHRS2, HMG20B, DEFB1, CREB1, DRAM1, SNRPB2, MGLL, MX2, ALDH3A2, AMOTL2, PGGHG, CSGALNACT1, PTGES, ZC3H12A, GPRC5C, NNMT, TSPAN1, CA2,
BCAS1, GTPBP8, PSMB9, DHRS9, FGFR3, SH3BP4, MUC5B, CEMIP, IDH2, APOL1, UGP2, S100A8, GZMK, CLDN10, KCTD14, CCR5, HMGB3, CXCL11, CDC25B, FZD5, ACSM3, FAM171A1, DHRS3, GZMB, ALDH2,
CEBPD, EVI2A, SHTN1, ZNF195, IFI35, PMP22, INPP4A, MLPH, THY1, ID1, SIRPA, HLA-DQA1, SMYD2, TNFRSF21, RTP4, VAMP8, CFB, SPOCK2, PRPS1, CD2, PTGS1, TNFAIP2, CHMP4A, GPRC5B, BPIFA1,
DSP, SNX5, PRKCQ, MSMB, GPER1, ACSL3, LCN2, IRF1, BLNK, DRC9, HSPA1A, GSAP, NR3C1, CRNKL1, CD6, KDM3A, CCR2, ABCC4, KCNJ2, PYGB, AKR1C3, JAG1, PKM, ADA2, PCSK6,
BCL3, ALDOA, ARHGAP26, KYNU, ADIRF, S100P, ITGAE, BMP2, AVPI1, MDFIC, CDS2, CAPG, AKR1B1, PSMB8, MBTPS1, ADGRG6, SLC38A2, CXCL9, PRNP, PRSS21, SLC38A1, PCNA, ACVR1, TIMP1, GNE,
TMEM230, FLRT3, IFITM2, TXNDC9, KCNJ15, TNFAIP8, IKZF1, NQO1, SYNDIG1, RRBP1, PPP1R13B, FXYD2, OAS2, RBPJ, PGAM1, SNRPB, PPP1R3C, PSG5, CALCOCO1, MKKS, CHI3L1, GSTP1, FTH1, PER3, SIK1,
CPS1, EGFL6, IFITM1, GRAMD2B, TCEAL9, DNM1L, IFI6, MFAP3L, TGFA, CLU, PDCD4, IL6R, CKB, VPS16, GAS6, APMAP, TRIM22, KRT7, IL15, DAPK1, NSFL1C, HACD1, DLG3, CRYM, DSTN,
CXCL10, NKG7, MYOF, GPX1, ADI1, ANXA1, TRAM1, HBB, ENTPD6, TAP1, SST, AKR1C1, MYRF, AKR1C2, P4HA1, CCN5, SRC, FST, DKK3, FCER1A, GABARAPL1, HPGD, CASP8, SOD2, HACD3,
BTBD3, ATF3, TNFSF9, NOP56, SEL1L3, ALDH3B1, TFDP2, BIK, PDZK1IP1, CCL20, KLK11, AQP3, ID4, NDP, RASGRP1, DDRGK1, LEPROTL1
